# Genes Down-Regulated In Expression In NSCs Lines HD180i.5 And HD60i.4 From HD Patients GSE37517

Organism: Mus musculus
Source: Enrichr library HDSigDB Mouse 2021
Set type: gene signatures collected for Huntington's disease research
Resource: https://www.hdinhd.org/

Genes (1128):
Ggta1 Dnajc12 Exoc6 Tmod1 Kdr Gnb3 Cxcl16 Ckmt2 Smoc2 Rap1gap Lfng Cdkn1c Reln Notch3 Prkag3 Pygm Slc38a4 Cacna1s Pdzrn4 Igfbp2 Ankrd1 Pxn Olfml2b Cnot6l Tm6sf2
Tcn2 Ttll7 Chrm3 Clcn4 Steap2 Fabp3 Lrrc7 Pex5l Musk Tmem65 Fstl5 Ccnd3 Nup210 Tspan12 Esyt3 Agl Prlr Ralgps2 Uso1 Mamstr AW551984 Tspan3 Fbxo32 Plcl2 Rimbp3
Scn4a Ncs1 Serpini1 Tdrd1 Lrrc39 Bmf Acan L1cam Lrrc1 Tnnc1 Katnbl1 Psen2 Chrnb1 Pdlim4 Reep1 Pfkfb3 Arsj Lims2 Mcu Cdk14 Srpk3 Nos1ap Cpt1c Dapk1 Mgat4a
Cldn10 Angptl1 Sema3g Fbxl8 Fscb Tub Sgip1 Blcap Fgf7 Gpm6b Khdrbs3 Slc15a3 Runx1 Ybx3 Bean1 Slitrk3 Fgf10 Myh8 Actc1 Adam22 St8sia1 Ptprd Prkcq Iftap Pde6b
Smpdl3a Cpxm2 Parp9 Stambpl1 Cntn3 Gamt Bcl2l1 Plekha6 Ncoa1 Kcnn3 Dok6 Clec4f Ddah1 Ksr1 Ppic Draxin Msi1 Fgd4 Apobec2 Arrdc1 Rapsn Dok7 Steap3 Mybph Rnf182
Btg2 Frmpd1 Cacna2d2 Kcnc4 Ralyl Ache Smarcd3 Sh2d3c Myo16 Sntb1 Scn7a Nbea Ahnak2 Trim55 Cap2 Rragd Ly96 Cend1 Synpo2l P3h2 Actn3 Sim1 Shisal1 Bche Rara
Crhr1 Myo18b Gpnmb Amigo1 Mstn Rgcc Sim2 Slc16a9 Sox11 Rpgr Cadm4 Trdn Gpc3 Prkx Foxd4 Slc29a1 Macir Nnat Tmem117 Ncald Myl6b Lama2 Unc79 Pdgfrl Nkain3
Ank2 Avpr1a Jmjd1c Exph5 Pcdhb17 Cimap3 Rbfox2 Dusp13 Efhd2 Sncaip Cadm2 Wnt10a Erbb4 Rims1 Xpnpep2 Inpp4b Gpr153 Ccng2 Kbtbd8 Lad1 Eya4 Syne3 Ptx3 Fbxo25 Slc12a6
Eya1 Slc25a34 Rassf3 Podn Dmpk Setd7 Me1 Ptgs1 L3mbtl1 Fzd5 Mamld1 Vstm2a Ccser1 Chd7 Fxr1 Cpm Frmpd4 Edn3 Lypd1 Nr4a2 Xirp2 B3galt1 Kcnj8 St3gal5 Adgrl4
Rps26 Prom1 Heyl Spon1 Mtcl3 Dmd Cacng4 Fate1 Igsf11 Nrn1 Rtn4rl2 Rcl1 Shisa6 Enox2 Grik5 Dkk1 Ccdc180 Cryab Rprm Prelid3b Ip6k3 Ccdc141 Dkk2 Cdon Il21r
Wnt16 Cyrib Adora1 L3mbtl4 Smyd1 Vgll2 Bcat1 Cacnb1 Ntng1 Prss35 Olfml1 Abcg1 Anxa1 Disp1 Pld5 Arhgap24 Clip4 Stk26 Rxrg Mical2 Ccne1 Fam107b Dock9 Sema6b Abcc9
Lratd1 Hoxd8 Rbfox1 Tshz1 Tnfaip8l3 Col19a1 Mapk15 Jmy Cited1 Elmo1 Jazf1 Bdkrb1 Tmem88 Cyfip2 Tmod2 Jam3 Septin4 Mpzl2 Fbp2 Serinc2 Lgr6 Prdx6 Aebp2 Net1 Naca
Cdh23 P2rx5 Ephb1 Acvr2a Sytl5 Prdm6 Plau Vegfd Loxl3 Idnk Myog Msc Igsf9b Fign Bhlhe40 Nefl Bcl2l11 Osbpl6 Plaat1 Agtr2 Cdyl2 Bace2 C1qtnf3 Prkg1 Tnmd
Stx1b Cnih2 S100a10 Fam110b Mef2c Thy1 Shisa2 Stk33 Ncam1 Prss53 Sult1a1 Krt40 Npnt Bpifb3 Ssh2 P2ry10 Rgr Smc2 Mylk4 Hcn1 Cracdl Tceal7 Odc1 Bcl7a Osbpl3
Map1a Trim45 Tuft1 Pak3 Nrbp2 Eno3 Hipk3 Myl1 Pacsin1 Shisa9 Klhl40 Il1rap Vax2 Cep41 Skp2 Prrg3 Ckm Fam107a Frmd3 Kir3dl1 Nod2 Csdc2 Cd36 Tead4 Mamdc2
Lrrc4b Wscd1 Crybb1 Aplp1 Lmod3 Dgke Prune2 Smn1 Fas Nexn Minar1 Mybpc2 Nfkbiz Itga10 Fmod Klhl31 Bmi1 Pou5f1 Igfbpl1 Nptx2 Mybpc1 Svip Nr3c2 Kcnip3 Pmepa1
Casz1 Prelid2 Tanc2 Mycn Smpx Vamp8 Fam78a Sgcd Uts2b Myof Adamts3 Fgf13 Rasd1 Niban1 Ckb Fat3 Sdc2 St6gal2 Klhl41 Dgkb Fst Usp32 Ndst4 Coro2b Tnni2
Cpne5 Maf Slc24a3 Shd Tmem47 Cdc25b Ldlrad3 Chrng Dok5 Cdk6 Slf2 Actn2 Nkain4 Hspb7 Hsd3b7 Tmeff2 Grik1 Irx3 Hoxd4 Satb1 Srl Slitrk4 Adgra3 Tenm3 Klhl2
Adamts20 Cox6a2 Ankfn1 Lrfn2 Il34 Brinp3 Slit2 Mtss1 Mymk Shisa3 Tmt1b Nmur2 Cecr2 Best3 St6galnac5 Ctnnd2 Lrig1 Slc24a4 Kif24 Rgs7 Tagln2 Grin2b Eda2r E2f2 Tafa5
R3hdm2 Nfasc Xpo4 C1qtnf2 Nyap2 Peg3 Pdk1 Nefm Slc7a7 Tmcc3 Dpyd Mypn Rhoq Ark2c Galnt16 Cass4 Tll2 Sdk1 Celf2 Hspa12a Notum Nwd2 Lrrn1 Trpv1 Efhd1
Pgbd5 Mir128-2 Ccn1 Ptgs2 Ccnd2 Arl2 Cdk8 Ryr1 Ptprf Lama1 Myf6 Clstn2 Itsn2 Pls3 St8sia3 Tulp4 Onecut2 Castor2 Plaat3 Irak3 Fras1 Cables1 Angptl2 Mideas Fitm1
Ttc13 Zdhhc22 Snurf Camk2a Megf10 Nlrc5 Elavl2 Nlrp2 Mir206 Dock8 Zfhx2 Zc4h2 Pax7 Faim2 Zic1 B4galnt3 Htr2b Ttc9 Sypl2 Tppp3 Six4 Asb12 Mapk4 Nova1 Akap1
Fgfr4 Slc38a6 Dact2 Agap2 Vgll3 Nedd4l Gas1 Arhgdig Olfml2a Acta1 Cd82 Sync Sfrp2 Marchf4 Kcnb1 Elfn1 Dchs2 Pgap4 Adamts4 Steap1 Elavl4 Arhgap18 Nectin1 Slitrk5 Olfm1
Zdhhc2 Myoz2 Adcy2 Scx Ryr3 Vipr2 Ptpru Pdlim3 Tgfb3 Slitrk1 Prkcz Mpped2 Dipk2a Ptgfr Cd207 Arpp21 Clcn5 Kcnj3 Fxyd6 Prex1 Nxph2 Nrcam Pdia2 Ankrd13a Dph6
Bmp4 Nes Npas3 Rell1 Ucma Il17b Cacng7 Slain1 Sphk1 Tnnt1 Alkal2 Cavin4 Gja5 Abca3 Gjd2 Rassf5 Inka2 Itgb6 Cfl2 Ajap1 Arfgef3 Abat Fbln5 Sntg1 Svil
Glt1d1 Thsd1 Rpl27a Sdk2 Sash1 Tcf7l1 Sik1 Pcdh7 Ttn Glipr2 Pgm5 Dcx Adcyap1r1 Rergl Srgap3 Ankrd44 Bhlha9 Gask1b Prkch Sgca Ltbp2 Itga3 Gbp2b Rora Gabrq
Ppm1e Unc5d Kcns3 Itgb1bp2 Tnnt2 Mlip Cyb5r1 Sel1l3 Homer2 Cavin1 Rims3 Plxna2 Myom3 Nox4 Mn1 Ppfia4 Gas2 Tll1 Pitx2 Syt7 Schip1 Purb Sema4d Arhgap4 Lefty1
Pcsk5 Ldb3 Uts2r Sema3d Dlg2 Atp2a1 Pknox2 Cacna2d1 Rnf217 Chchd2 Pfkp Sln Krt39 Ppp3r2 Rgs6 Reps2 Glrb Fam43a Ppm1l Myoz1 Ppp1r14bl Tox3 Tm6sf1 Map2 Gxylt2
Epha5 Ldoc1 Cdc42ep2 Filip1 Palmd N4bp2l1 Slc15a4 Neb Bnc1 Chrnd Sptbn2 Jam2 Zbtb18 Smad1 Dcaf6 Hk2 Mycl Tmem108 Tpt1 Ccdc89 Lipg Fam174b Syn2 Cpne8 Usp2
Fbxo16 Dbndd1 Popdc1 Fam117a Myo5c Uchl1 Thoc3 Gnaz Arhgap10 Zmat4 Klhl13 Stum Tmem120b Smoc1 Six1 Mir99a Rgma Itgb8 Ptprm Limk2 Klhdc8a Ass1 B3galt2 Slc38a1 Zc3h12b
Boll Cobll1 Tspan33 Matn2 Ntn4 Ccl2 Pcdhb1 Ddx39b Lefty2 Wasf3 Cav3 Adgra1 Syt17 Fam110a Gstm2 Tpm2 Sv2b Chrna1 Mir675 Shpk Tmcc1 Vldlr Sparcl1 Mcoln3 P2ry1
Trim72 Atp6v1g2 Kcnd2 Slc25a4 Postn Chn2 Cacna1h Col5a2 Sptb Dhrs7c Ccin Tbc1d22b Atp8b1 Hs6st2 Cacna2d4 Fam184a Kif16b Nrk Pcbd1 Adgrg2 Cobl Sppl2b Grid1 Cdkn1a Spock2
Speg Lrrfip1 Capn6 Alk Nell2 Jcad Lbx1 Prok2 Asb2 Zdhhc15 Golga2 Col14a1 Znrf2 Myf5 Tnni1 Mir133b Xkr6 Enah Inppl1 Sytl3 Tagln3 Erbb3 Gpc1 Hspb2 Adgrb1
Wbp1l Prickle1 Casq2 Stc2 Mmp16 Syde2 Arhgap6 Gjd4 Ogfrl1 Arhgef37 Fmo1 Marchf3 Cacna1e Spats2l St8sia4 Alpk2 Atl2 Slc2a9 Fzd8 Traf6 Olfm2 Calcrl Cdh7 Ncam2 Rgmb
B4galnt1 Plp1 Tnnc2 Kif1a Edil3 Mtss2 Mir503 Kremen1 Layn Thbs4 Snrpn Mb Nnmt Mtmr1 H2bc18 Nfatc1 Macf1 Ak5 Rasd2 Dsg4 Creb5 Afap1l1 Pdgfa Acsl1 Pla2g4c
Mterf2 Myh3 Jph2 Lurap1l Lhfpl1 Fgf9 Mdga2 Strip2 Slc15a2 Eda Sohlh2 Ugt3a2 Cacng6 Ampd1 Nell1 Shtn1 Fam241a Lima1 Rln1 Coa4 Klhl30 Crlf1 Cdh15 Popdc3 Tacr3
Fgf11 Ypel1 Atp2b4 Plcd4 Adprhl1 Asb4 Stk32c Mdga1 Apbb2 Ahcyl2 Hes6 Tmprss15 Kcnd3 Cers6 Impa2 Tcea3 Aldh1a2 Frmd4b Slc22a23 Ddr1 Ulbp1 Hsf4 Tmcc2 Asb5 Jph1
Tmpo Scn3b Pcdh15 Sytl2 Gstm5 Spg21 Myo5a Nkain2 Kank1 Slc4a11 Cdh18 Fndc5 Eno4 Syt1 Tnfrsf12a Stac3 Ugcg Lhx2 Casp9 Fgf14 Sgcg Mid1 Snca Txlnb Cngb3
Lrrtm3 Atp6v0d2 Ecrg4 Met Fn1 Ripor2 Adarb1 Iqsec1 Acadl Mroh9 Igsf3 Gadd45g Retreg1 Dock11 Pkia Eaf2 Syt4 Wdr44 Gprin3 Mid2 Cdh6 Fmo3 Acot12 Plekha7 Sbk2
Gria1 Atp6v1b1 Aknad1 Alpk3 Ky Pik3c2g Lrrc37 Slc12a7 Scn9a Flnc Mical1 Kcnh1 Adamts15 Ablim3 Myod1 Cd3e Hjv Pax3 Efnb2 Sirt2 Des Fjx1 Grik3 Cdh12 Morc4
Tmem169 Spata22 Hsd17b13 Tmem38a Dysf Timp4 Hoxd3 Dtx4 Mrap2 Fbxl7 Mir218-1 Radx Pwwp3b Epb41l3 Csrp2 Sbk1 Kcnj2 Rbm24 Pcdh19 Myorg Dagla Tnik Lix1 Ano4 Itm2a
Six2 Dag1 Abi3bp Fry Mcam Baiap2l1 Myom1 Igfbp5 Gstm7 Ttyh2 Rftn1 Echdc2 Lratd2 As3mt Man1c1 Lpar4 Adgrb2 Galnt2 Cckar Asic1 Nmrk2 Mfsd2a Tmem176a Cd44 Limch1
Mitf Hspa4l Pag1 Bbx Ucp2 Pou4f1 Gsdme Cemip2 Coro6 Itga7 Kcnn2 Cxcl14 Mkx Col15a1 Pitx3 Paqr4 Mapk8ip1 Ifi44 Ubxn2b Arc Vmo1 Sox6 Tuba4a Kazn Col6a6
Eml4 Myot Fbln7 Ezr Prox1 Tbx15 Unc45b Rims4 Ryr2 Pla2g3 Rfx8 Gstt2 Zfhx4 Foxp2 Xkr4 Grin3a Trgc3 Lama5 Cntnap3 Gal3st1 Akap6 Cep112 Map3k7cl Acp6 Pcgf5
Rbpj Tmem255a Il17ra Enpp6 Prnp Hspb3 Amotl2 Tnfsf4 Mvb12b Vash2 Stard5 Rps6ka2 Cpa1 Plce1 Map6d1 Rassf4 Fndc1 Ablim1 Prkd1 Rnf144b Myl4 Gatm Pdgfc Tnnt3 Cacna2d3
Prr16 Wdr5 Adam28

Study: GSE37517
